CPC002 HCC515 24H-guggulsterone-10.0
Homo sapiens, Enrichr library LINCS L1000 Chem Pert

Set type: genes differentially expressed after treatment with a drug or compound
Resource: https://clue.io/

Up-regulated or higher (77):
BNC2, UTP25, RNF34, CLN3, HNRNPH2, INVS, ERLIN1, PTK2B, HNRNPM, CCKAR, KCND3, ATP6V1E1, NPEPL1, SPATA6, AMZ2, HEBP1, PODNL1, RPAP1, RPA1, RREB1, CREB1, CRBN, ALDOB, METTL4, NALF2,
EDA2R, C11ORF48, SOX11, CGREF1, GCAT, AMT, AURKA, POLD4, PMAIP1, ERAP1, LOXL1, SYNGR3, CASKIN2, CDHR1, ABCA1, CD81, APOB, ALDH18A1, HLF, PMM2, WSB2, HSPH1, ABAT, EID1, RHOV,
NOC2L, TMEM258, SYTL2, ZNF148, CACFD1, FN1, CGGBP1, IL17RC, ANKRD12, PLEKHH3, PKLR, HLTF, REEP4, ERGIC3, SMC1A, ADRA1A, CCNF, DLG1, IGHM, JMJD6, ADAMTS7, HTR5A, EP300, LYRM1, RPL18,
ASF1A, CANT1

Down-regulated or lower (57):
- MMP1 (matrix metallopeptidase 1)
- DKFZP434A062 (uncharacterized LOC26102)
- COPS7B (COP9 signalosome subunit 7B)
- AMDHD2 (amidohydrolase domain containing 2)
- ITGBL1 (integrin subunit beta like 1)
- GAPDH (glyceraldehyde-3-phosphate dehydrogenase)
- DPY19L2P2 (DPY19L2 pseudogene 2)
- L1TD1 (LINE1 type transposase domain containing 1)
- C1QB (complement C1q B chain)
- JADE2 (jade family PHD finger 2)
- TM4SF1 (transmembrane 4 L six family member 1)
- NPY (neuropeptide Y)
- NRG1 (neuregulin 1)
- COPS8 (COP9 signalosome subunit 8)
- AP3S2 (adaptor related protein complex 3 subunit sigma 2)
- ADCK2 (aarF domain containing kinase 2)
- RASSF2 (Ras association domain family member 2)
- CALU (calumenin)
- APOF (apolipoprotein F)
- FGA (fibrinogen alpha chain)
- PGAM1 (phosphoglycerate mutase 1)
- L1CAM (L1 cell adhesion molecule)
- IKBKB (inhibitor of nuclear factor kappa B kinase subunit beta)
- SRCAP (Snf2 related CREBBP activator protein)
- CHD7 (chromodomain helicase DNA binding protein 7)
- CDH2 (cadherin 2)
- COPZ2 (coat protein complex I subunit zeta 2)
- TDRD3 (tudor domain containing 3)
- PUF60 (poly(U) binding splicing factor 60)
- ZKSCAN4 (zinc finger with KRAB and SCAN domains 4)
- CAPN9 (calpain 9)
- CYP2A7P1 (cytochrome P450 family 2 subfamily A member 7 pseudogene 1)
- COL4A3 (collagen type IV alpha 3 chain)
- EPS8L1 (EPS8 signaling adaptor L1)
- PIN1P1 (peptidylprolyl cis/trans isomerase, NIMA-interacting 1 pseudogene 1)
- ACRV1 (acrosomal vesicle protein 1)
- ADD3 (adducin 3)
- KNOP1 (lysine rich nucleolar protein 1)
- UBR7 (ubiquitin protein ligase E3 component n-recognin 7)
- OTOF (otoferlin)
- DSC3 (desmocollin 3)
- DPT (dermatopontin)
- EPB41L1 (erythrocyte membrane protein band 4.1 like 1)
- XBP1 (X-box binding protein 1)
- IGHM (immunoglobulin heavy constant mu)
- KAT2B (lysine acetyltransferase 2B)
- AK2 (adenylate kinase 2)
- ASMT (acetylserotonin O-methyltransferase)
- RNMT (RNA guanine-7 methyltransferase)
- COX7C (cytochrome c oxidase subunit 7C)
- CORIN (corin, serine peptidase)
- BLMH (bleomycin hydrolase)
- NCK2 (NCK adaptor protein 2)
- KCNF1 (potassium voltage-gated channel modifier subfamily F member 1)
- ITGA8 (integrin subunit alpha 8)
- COCH (cochlin)
- DGCR6L (DiGeorge syndrome critical region gene 6 like)
